# LY-294002-5965

Organism: Homo sapiens
Source: Harmonizome dataset CMAP Signatures of Differentially Expressed Genes for Small Molecules
Set type: small molecule perturbation
Association: gene-small molecule associations by differential expression of gene following small molecule perturbation
Measurement: gene expression by microarray

Increased expression (99):
- AAGAB (alpha and gamma adaptin binding protein)
- ADAMTS5 (ADAM metallopeptidase with thrombospondin type 1 motif 5)
- APOLD1 (apolipoprotein L domain containing 1)
- ARVCF (ARVCF delta catenin family member)
- BAIAP3 (BAI1 associated protein 3)
- BTN2A2 (butyrophilin subfamily 2 member A2)
- C3orf18 (chromosome 3 open reading frame 18)
- CALCOCO1 (calcium binding and coiled-coil domain 1)
- CCDC85B (coiled-coil domain containing 85B)
- CCNG2 (cyclin G2)
- CD47 (CD47 molecule)
- CD58 (CD58 molecule)
- CDC25C (cell division cycle 25C)
- CLCN7 (Cl-/H+ antiporter 7)
- COBLL1 (cordon-bleu WH2 repeat protein like 1)
- CPQ (carboxypeptidase Q)
- CST4 (cystatin S)
- CXCL8 (C-X-C motif chemokine ligand 8)
- CYLD (CYLD lysine 63 deubiquitinase)
- DCHS2 (dachsous cadherin-related 2)
- DDR1-DT (DDR1 divergent transcript)
- DRD1 (dopamine receptor D1)
- DRD2 (dopamine receptor D2)
- ETV5 (ETS variant transcription factor 5)
- FBXW10B (F-box and WD repeat domain containing 10B)
- FRS2 (fibroblast growth factor receptor substrate 2)
- GABARAPL1 (GABA type A receptor associated protein like 1)
- GGT1 (gamma-glutamyltransferase 1)
- GPC1 (glypican 1)
- GRB10 (growth factor receptor bound protein 10)
- GSTA4 (glutathione S-transferase alpha 4)
- GULP1 (GULP PTB domain containing engulfment adaptor 1)
- H2AC14 (H2A clustered histone 14)
- HABP4 (hyaluronan binding protein 4)
- HCG4B (HLA complex group 4B)
- HEXIM1 (HEXIM P-TEFb complex subunit 1)
- HYAL1 (hyaluronidase 1)
- IBSP (integrin binding sialoprotein)
- IGFBP5 (insulin like growth factor binding protein 5)
- IL2 (interleukin 2)
- IRS2 (insulin receptor substrate 2)
- KANSL1L (KAT8 regulatory NSL complex subunit 1 like)
- KLHL24 (kelch like family member 24)
- LAMA4 (laminin subunit alpha 4)
- LARP6 (La ribonucleoprotein 6, translational regulator)
- LINC01587 (long independently transcribed non-coding RNA 1587)
- LOC157562
- MAGI2 (membrane associated guanylate kinase, WW and PDZ domain containing 2)
- MAP3K1 (mitogen-activated protein kinase kinase kinase 1)
- MAPK7 (mitogen-activated protein kinase 7)
- MEF2D (myocyte enhancer factor 2D)
- MIER2 (MIER family member 2)
- MNMIP1 (manchette microtubule inner protein 1)
- MXD4 (MAX dimerization protein 4)
- N4BP2L2 (NEDD4 binding protein 2 like 2)
- NR2E3 (nuclear receptor subfamily 2 group E member 3)
- NR4A2 (nuclear receptor subfamily 4 group A member 2)
- OPRPN (opiorphin prepropeptide)
- PCDHGB6 (protocadherin gamma subfamily B, 6)
- PCLO (piccolo presynaptic cytomatrix protein)
- PDE1C (phosphodiesterase 1C)
- PDE3B (phosphodiesterase 3B)
- PDE6C (phosphodiesterase 6C)
- PIK3IP1 (phosphoinositide-3-kinase interacting protein 1)
- PTPN12 (protein tyrosine phosphatase non-receptor type 12)
- PTPRA (protein tyrosine phosphatase receptor type A)
- RABGAP1L (RAB GTPase activating protein 1 like)
- RGS14 (regulator of G protein signaling 14)
- RGS5 (regulator of G protein signaling 5)
- RNF126P1 (ring finger protein 126 pseudogene 1)
- RPS6KA5 (ribosomal protein S6 kinase A5)
- RUSF1 (RUS family member 1)
- SAMD9 (sterile alpha motif domain containing 9)
- SERPINI1 (serpin family I member 1)
- SGCD (sarcoglycan delta)
- SHANK2 (SH3 and multiple ankyrin repeat domains 2)
- SIRT5 (sirtuin 5)
- SLC25A37 (solute carrier family 25 member 37)
- SLCO1B1 (solute carrier organic anion transporter family member 1B1)
- SMAD3 (SMAD family member 3)
- STAG3L4 (STAG3 cohesin complex component like 4 (pseudogene))
- STON1 (stonin 1)
- SUSD5 (sushi domain containing 5)
- TBX19 (T-box transcription factor 19)
- TEF (TEF transcription factor, PAR bZIP family member)
- THPO (thrombopoietin)
- TLE4 (TLE family member 4, transcriptional corepressor)
- TMT1A (thiol methyltransferase 1A)
- TPMT (thiopurine S-methyltransferase)
- TPP1 (tripeptidyl peptidase 1)
- TRDMT1 (tRNA aspartic acid methyltransferase 1)
- TREX1 (three prime repair exonuclease 1)
- TRPC1 (transient receptor potential cation channel subfamily C member 1)
- TTC38 (tetratricopeptide repeat domain 38)
- UPK3A (uroplakin 3A)
- WDR91 (WD repeat domain 91)
- YPEL1 (yippee like 1)
- ZNF134 (zinc finger protein 134)
- ZNF277 (zinc finger protein 277)

Decreased expression (96):
- ADAP2 (ArfGAP with dual PH domains 2)
- ADCY7 (adenylate cyclase 7)
- ANKHD1 (ankyrin repeat and KH domain containing 1)
- ARC (activity regulated cytoskeleton associated protein)
- ASPSCR1 (ASPSCR1 tether for SLC2A4, UBX domain containing)
- ATG16L1 (autophagy related 16 like 1)
- B3GNT3 (UDP-GlcNAc:betaGal beta-1,3-N-acetylglucosaminyltransferase 3)
- BHLHE41 (basic helix-loop-helix family member e41)
- BRINP2 (BMP/retinoic acid inducible neural specific 2)
- CABYR (calcium binding tyrosine phosphorylation regulated)
- CAMK4 (calcium/calmodulin dependent protein kinase IV)
- CDC42EP2 (CDC42 effector protein 2)
- CHAC1 (ChaC glutathione specific gamma-glutamylcyclotransferase 1)
- CLCN5 (Cl-/H+ antiporter 5)
- CLIC3 (CLIC family member 3)
- CLSTN3 (calsyntenin 3)
- CORO1A (coronin 1A)
- CRIP1 (cysteine rich protein 1)
- CYP26A1 (cytochrome P450 family 26 subfamily A member 1)
- CYP27B1 (cytochrome P450 family 27 subfamily B member 1)
- DBNDD1 (dysbindin domain containing 1)
- DCAF4 (DDB1 and CUL4 associated factor 4)
- DDX31 (DEAD-box helicase 31)
- DLEU2 (deleted in lymphocytic leukemia 2)
- DNAJC17 (DnaJ heat shock protein family (Hsp40) member C17)
- DUSP2 (dual specificity phosphatase 2)
- ERI3 (ERI1 exoribonuclease family member 3)
- EXD3 (exonuclease 3'-5' domain containing 3)
- FAM169A (family with sequence similarity 169 member A)
- FAM30A (family with sequence similarity 30 member A)
- GALNT14 (polypeptide N-acetylgalactosaminyltransferase 14)
- GNB1L (G protein subunit beta 1 like)
- H3C11 (H3 clustered histone 11)
- HOXA4 (homeobox A4)
- HPN (hepsin)
- HSPA1L (heat shock protein family A (Hsp70) member 1 like)
- HTR1E (5-hydroxytryptamine receptor 1E)
- IKZF5 (IKAROS family zinc finger 5)
- INPP5J (inositol polyphosphate-5-phosphatase J)
- KCNK5 (potassium two pore domain channel subfamily K member 5)
- KLHL28 (kelch like family member 28)
- LAD1 (ladinin 1)
- LHX6 (LIM homeobox 6)
- LIG4 (DNA ligase 4)
- LRRC8E (leucine rich repeat containing 8 VRAC subunit E)
- LZTR1 (leucine zipper like post translational regulator 1)
- MAP7D1 (MAP7 domain containing 1)
- MMP17 (matrix metallopeptidase 17)
- MOCS3 (molybdenum cofactor synthesis 3)
- MORN1 (MORN repeat containing 1)
- MPDU1 (mannose-P-dolichol utilization defect 1)
- MPP3 (MAGUK p55 scaffold protein 3)
- MSX1 (msh homeobox 1)
- MVD (mevalonate diphosphate decarboxylase)
- NOD1 (nucleotide binding oligomerization domain containing 1)
- NOTCH1 (notch receptor 1)
- NPIPB3 (nuclear pore complex interacting protein family member B3)
- NRSN2 (neurensin 2)
- NUPR1 (nuclear protein 1, transcriptional regulator)
- OSGIN1 (oxidative stress induced growth inhibitor 1)
- OSMR (oncostatin M receptor)
- OTUB2 (OTU deubiquitinase, ubiquitin aldehyde binding 2)
- P2RY6 (pyrimidinergic receptor P2Y6)
- PORCN (porcupine O-acyltransferase)
- PPP4R3B (protein phosphatase 4 regulatory subunit 3B)
- PPRC1 (PPARG related coactivator 1)
- PTP4A3 (protein tyrosine phosphatase 4A3)
- PTPRCAP (protein tyrosine phosphatase receptor type C associated protein)
- RAC3 (Rac family small GTPase 3)
- RHOBTB2 (Rho related BTB domain containing 2)
- RPP14 (ribonuclease P/MRP subunit p14)
- SCN8A (sodium voltage-gated channel alpha subunit 8)
- SDC3 (syndecan 3)
- SECTM1 (secreted and transmembrane 1)
- SLC26A2 (solute carrier family 26 member 2)
- SLC3A2 (solute carrier family 3 member 2)
- SLC5A5 (solute carrier family 5 member 5)
- SLC68A1 (solute carrier family 68 member 1)
- SMPDL3B (sphingomyelin phosphodiesterase acid like 3B)
- SPHK1 (sphingosine kinase 1)
- TAGLN (transgelin)
- TBC1D17 (TBC1 domain family member 17)
- TIMM50 (translocase of inner mitochondrial membrane 50)
- TM7SF3 (transmembrane 7 superfamily member 3)
- TMEM242 (transmembrane protein 242)
- TMPRSS3 (transmembrane serine protease 3)
- TNFRSF11A (TNF receptor superfamily member 11a)
- TPSG1 (tryptase gamma 1)
- TWF2 (twinfilin actin binding protein 2)
- UBE2S (ubiquitin conjugating enzyme E2 S)
- UBQLN4 (ubiquilin 4)
- USP27X (ubiquitin specific peptidase 27 X-linked)
- WNT16 (Wnt family member 16)
- ZDHHC14 (zDHHC palmitoyltransferase 14)
- ZNF573 (zinc finger protein 573)
- ZNF696 (zinc finger protein 696)
